LJP005 HS578T 3H-crizotinib-10
Homo sapiens, Enrichr library LINCS L1000 Chem Pert

Set type: genes differentially expressed after treatment with a drug or compound
Resource: https://clue.io/

Up-regulated or higher (46):
AHNAK2, ALDH2, ANXA4, AQP1, ARPP19, CA12, CARMIL1, CFD, CLDN10, DDIT4, DNAJC12, EMP3, FAH, FHL1, GNA15, GPC4, GPX1, GSE1, GUSBP3, HLA-DQA1, IDO1, KDM5B, KIF5C, LAPTM4B, LDOC1,
LTBP1, MSRA, NFIL3, NXN, PDGFRL, PDZK1IP1, PEG10, PTGES, PTPN13, PYCARD, ROBO1, SERPINF1, SH3BGRL, SOX9, SYT1, THBS2, TIPARP, TMPRSS3, TSC22D1, TSC22D3, ZNF586

Down-regulated or lower (37):
DHRS2 MAP3K4 MAT2A EFS TBP LBR TFRC BAMBI ABCC5 EDN3 MCAM EIF5 OXTR LEF1 MAFF EDN1 CCL2 FAM107A TMEM41B BATF3 COQ8A RNASET2 CSNK1E IL6 FGFR2
KRT7 PIP PLAT EED ARID5B GADD45B CLDN7 MEG3 MKNK2 LSM5 SNRPD1 RGS4
